CPC013 MCF7 24H-BRD-K72703948-10.0
Homo sapiens, Enrichr library LINCS L1000 Chem Pert

Set type: genes differentially expressed after treatment with a drug or compound
Resource: https://clue.io/

Up-regulated or higher (43):
- ACTB (actin beta)
- SH3BP5 (SH3 domain binding protein 5)
- DPT (dermatopontin)
- SPAG7 (sperm associated antigen 7)
- ITPR1 (inositol 1,4,5-trisphosphate receptor type 1)
- AMACR (alpha-methylacyl-CoA racemase)
- CLASP2 (cytoplasmic linker associated protein 2)
- SMC1A (structural maintenance of chromosomes 1A)
- RAP1GAP (RAP1 GTPase activating protein)
- FZD3 (frizzled class receptor 3)
- GYS1 (glycogen synthase 1)
- ARHGEF17 (Rho guanine nucleotide exchange factor 17)
- APOE (apolipoprotein E)
- FRMPD1 (FERM and PDZ domain containing 1)
- CLN5 (CLN5 lysosomal BMP synthase)
- TCERG1 (transcription elongation regulator 1)
- JPT2 (Jupiter microtubule associated homolog 2)
- ACKR4 (atypical chemokine receptor 4)
- BHLHE40 (basic helix-loop-helix family member e40)
- GOLGA1 (golgin A1)
- STK10 (serine/threonine kinase 10)
- DUSP22 (dual specificity phosphatase 22)
- CARMIL1 (capping protein regulator and myosin 1 linker 1)
- CLDN7 (claudin 7)
- BCLAF1 (BCL2 associated transcription factor 1)
- ACTL7A (actin like 7A)
- ATP2B1 (ATPase plasma membrane Ca2+ transporting 1)
- NVL (nuclear VCP like)
- USP14 (ubiquitin specific peptidase 14)
- ARHGAP35 (Rho GTPase activating protein 35)
- SORBS3 (sorbin and SH3 domain containing 3)
- FBXO11 (F-box protein 11)
- MFNG (MFNG O-fucosylpeptide 3-beta-N-acetylglucosaminyltransferase)
- AK2 (adenylate kinase 2)
- PPP2R5D (protein phosphatase 2 regulatory subunit B'delta)
- GNL3L (G protein nucleolar 3 like)
- UBQLN2 (ubiquilin 2)
- LSM14A (LSM14A mRNA processing body assembly factor)
- ASCL1 (achaete-scute family bHLH transcription factor 1)
- GRM4 (glutamate metabotropic receptor 4)
- ITGB6 (integrin subunit beta 6)
- ARL2BP (ARF like GTPase 2 binding protein)
- FGA (fibrinogen alpha chain)

Down-regulated or lower (35):
- ACTA1 (actin alpha 1, skeletal muscle)
- ACTB (actin beta)
- APAF1 (apoptotic peptidase activating factor 1)
- ASB1 (ankyrin repeat and SOCS box containing 1)
- BAD (BCL2 associated agonist of cell death)
- C2CD2 (C2 calcium dependent domain containing 2)
- CD7 (CD7 molecule)
- CENPA (centromere protein A)
- DAXX (death domain associated protein)
- DLX4 (distal-less homeobox 4)
- FKBP4 (FKBP prolyl isomerase 4)
- FRAT2 (FRAT regulator of Wnt signaling pathway 2)
- GAS7 (growth arrest specific 7)
- GFI1B (growth factor independent 1B transcriptional repressor)
- GPATCH3 (G-patch domain containing 3)
- GRID2 (glutamate ionotropic receptor delta type subunit 2)
- HAUS7 (HAUS augmin like complex subunit 7)
- MYL9 (myosin light chain 9)
- NQO2 (N-ribosyldihydronicotinamide:quinone dehydrogenase 2)
- NRIP3 (nuclear receptor interacting protein 3)
- NTRK2 (neurotrophic receptor tyrosine kinase 2)
- OXCT1 (3-oxoacid CoA-transferase 1)
- PAFAH1B3 (platelet activating factor acetylhydrolase 1b catalytic subunit 3)
- PDE4DIP (phosphodiesterase 4D interacting protein)
- PLP1 (proteolipid protein 1)
- PODXL (podocalyxin like)
- PPID (peptidylprolyl isomerase D)
- PSME2 (proteasome activator subunit 2)
- RFX1 (regulatory factor X1)
- SLC38A7 (solute carrier family 38 member 7)
- SRC (SRC proto-oncogene, non-receptor tyrosine kinase)
- SRGN (serglycin)
- STAT5B (signal transducer and activator of transcription 5B)
- TFDP1 (transcription factor Dp-1)
- TIMM17B (translocase of inner mitochondrial membrane 17B)
